# Acyclovir-980 mg/kg in Saline-Rat-Bone marrow-1d

Organism: Rattus norvegicus
Source: Enrichr library DrugMatrix
Set type: genes differentially expressed in rat or human cells and tissues after a compound
Resource: https://ntp.niehs.nih.gov/drugmatrix/

Up-regulated or higher (355):
Abcb6 Abhd8 Abi1 Acp5 Acsl4 Acta2 Adam15 Adgre5 Adprs Agpat1 Aif1 Alad Alox15 Alox5ap Als2cl Angel2 Ankrd10 Anxa1 Ap1s2 Ap2m1 Apoa1 Arap1 Arhgap45 Arhgdib Arid1b
Arl4a Arl5c Arrb2 Asic3 Atg16l1 Atp13a1 Atp5pb Atp6ap2 Atp6v0b Azi2 B3GNT1 Baat Baz1b Bsdc1 Btf3 Bzw1 C17h6orf62-ps1 C1qbp C5ar1 Calm2 Capg Cavin2 Cbln2 Ccl6 Ccnl1
Ccr5 Cd14 Cd36 Cd37 Cd47 Cdc42 Cdk1 Cdr2 Ceacam1 Ceacam9 Cebpd Cep85 Cert1 Chd3 Chst12 Cib1 Ckap5 Clk2 Clk3 Clk4 Cln6 Clns1a Col10a1 Col1a1 Col9a2
Copa Cops4 Cops9 Cotl1 Cox7a2l Cpne3 Cr1l Ctss Cxcl12 Cyb561a3 Ddi2 Ddx27 Degs1 Dennd4b Dennd5a Dennd6a Dhrs11 Diaph1 Dock8 Dstn Dynll1 Erp29 Exoc3l4 F5 Fam98a
Fancd2 Farsb Fastkd2 Fbxl5 Fbxo11 Fbxo9 Fcf1 Fcgrt Fcnb Fech Fermt3 Fgl2 Flna Fmnl1 Fnbp4 Fxr2 Gata1 Gbe1 Ghdc Git2 Gle1 Gmfg Gnb1 Golga7 Gpc1
Gpsm3 Gpx3 Grn Gsta2 Gstp1 Gtpbp2 Gypc Hbs1l Hemgn Hip1r Hmgb2 Hp Hscb Ibsp Igfbp5 Il2rg Ilk Itm2c Itpa Jak3 Jtb Kansl2 Kat2b Katnbl1 Kcna2
Kcnn4 Kdelr2 Kel Khdc4 Kifc1 Klc2 Kmt2c Kmt2e Kmt5c Kntc1 Lamtor1 Lat Lbr Lcn2 Ldha Lgals1 Lig4 Lilrb4 Lmo4 LOC366772 LOC685548 Lrba Lrg1 Lsp1 Lypla2
Macroh2a1 Map4k2 Marf1 Mcm3ap Mgmt Mgst1 Mmp9 Mob2 Mpnd Mpp1 Mrps5 Msl2 Mtarc2 Mutyh Myadm Ncln Ndel1 Ndufa3 Ndufa5 Nedd4 Nek7 Nisch Npc2 Nsmaf Nsun2
Orm1 Ostf1 Pabir1 Pan3 Pcna Pcolce Pcyt1a Pdlim1 Pgam1 Pik3cd Sag Pnpla2 Pnrc2 Polr1h Polr2g Ppp1cc Ppp1r18 Ppp3ca Prc1 Prf1 Prkd2 Prpf39 Prph Prr14 Psmb3
Psme4 Ptpn18 Ptpn6 Ptpro Pttg1ip Rab11a Rab24 Rab29 Rab8b Rabepk Rac1 Rasa3 Rassf5 Rbm10 Rbm22 Rbm39 Rbpms2 Resf1 RGD1564906 Rgs19 Rhcg Rheb Rhog Rmnd5a Rnasek
Rnf10 Rpl12 Rpl21 Rps6 Rraga Rrp7a RT1-Da RT1-DMa Rtl8a Sart3 Sec11a Septin1 Septin5 Serpini2 Sft2d1 Sgta Sh2d3c Shisa5 Shmt2 Sike1 Sirt7 Skap2 Slc12a2 Slc16a1 Slc35b2
Slc40a1 Slc66a3 Slc7a9 Smad5 Snx3 Sp140 Spag9 Sparc Spc24 Spcs3 Sptbn1 Srgn Srrm2 Srsf11 St3gal5 Stat2 Stradb Stx4 Stx5 Sumo3 Syk Tarbp2 Tepsin Thada Tjap1
Tk1 Tle5 Tln1 Tln2 Tlnrd1 Tmcc2 Tmed7 Tmed9 Tmem128 Tmem131l Tmem256 Tmem50a Tmpo Tnc Tomm22 Tpm2 Tpm4 Tpt1 Tram1 Ttyh3 Tuba1b Txnip Tyrobp Ube2f Ube2r2
Ubl3 Ubr7 Ucp2 Uhrf2 Unc50 Unc93b1 Urah Urod Usp3 Usp33 Usp38 Usp5 Vamp4 Vdac2 Vim Vps29 Vps9d1 Wbp2 Wdr13 Wdr45 Xpo7 Yju2b Ypel3 Ypel4 Ythdf3
Zfand6 Zfp36l2 Zfp418 Zfx Zmat2

Down-regulated or lower (245):
Fam111a Rabep1 Cks2 Eif5b-ps1 Churc1 Rps8 Glod5 Wdr83os Uba2 Coxfa4l3 Rbm3 Psenen Atp2b1 Hmgb1 Zfp638 Rbbp7 Rps3a Hmgn1 Scn4a Ctnnal1 Rpl10a Pdia3 Hprt1 S100a9 Fbl
Ddx1 Hopx Nop53 Tollip Ube2j2 Ybx1 Txn1 Nap1l1 Tubb4b Rpsa Psmd2 Atp5mf Psma5 RGD1561181 Hrg Bola3 Clta Hypk Prg2 Os9 Exosc7 Mrps35 Raly Banf1 Tacr1
Bcas2 Sert1 Pcbp1 Atp5f1c Dapk1 Kmt5a Mmp14 Dek Fam120a Npm1 Chst10 Phb2 Tbca Arhgap4 Rps5 Emc6 Zfp469 Hmbs Vdac3 Ikzf5 Gspt1 Ddx39a Sumf2 Lyl1 Med17
Agk Hk1 Nrbp1 Rpl32 Mims1 Mdh2 Nfe2 Irf7 Rnaset2 Dnajc9 Memo1 Dars1 Nup210 Hspa5 Ca2 Adora3 Pck2 Ran Tceal8 Eif5 Sdhd Ssr2 Ctse Psma4 Lyz2
Nlgn2 Ywhah Mcm5 Mmp2 Ndufb8 Fem1b Tprg1l Myh9 Minpp1 Inhbe Pnp Limd2 Syvn1 Hspa8 Sfpq Hmga2 Rpl13a Chtopl1 Rps20 Nop10 Mgat3 Sh2b1 Rab27a Dazap1 Ctbp1
Pts Srsf5 Ndufb11 Rnps1 Psmb4 Dnajc8 Vps51 LOC100912041 Pigu Rrm1 Rsad2 C1qc Nkg7 Sars1 Notch2 Park7 Plac8 Gars1 Uqcrh Cfl1 Stmn1 Atp5mc1 Cops6 Llph-ps1 Gda
Mki67 Fth1 Eif2s2 Cdca4 Hspe1 Psma2 Furin Etfb Ldhal1 Rpl10 Gabpb1 Tnfsf12 Srsf3 Bnip3l Eif3a Slpi Pecr Stk38 Mrpl41 Tubb5 Sdf4 Nptxr Tmem14c Rps17 Son
Prdx1 Papss1 Khk Taldo1 Mrfap1 Ctla2a Prelid1 Ybx3 Eif3g Pgk1 S100a4 Ddx6 Haus4 Popdc2 Ccna2 Nup107 Micos10 Tacc3 Nop58 Dhrs1 Prpsap2 Top1 Rps15 Psmb7 Tardbp
C1h9orf40 Rps19 Vrk3 Ewsr1 Ywhae Mrps23 Rps10 Prkar2a Eef1b2 Lsm5 Ppp4r3a Hnrnpm Eif3h Atp5f1a Puf60 Rpl35a Glul Cic Eef1g Alas2 Anp32e Fam89b Fen1 Faap24 C1qb
Xpo1 Rps7-ps20 Rpl6 Capn15 Rpl39 Acyp1 Calm3 Dusp2 Eif4g2 H2az2 Slc6a18 Snw1 Psmc2 Immt Gabarap Cox7b Hnrnpk Rpl29 Lamp1 Cdkn3
